Gene set: CPC004 VCAP 24H-l 755507-10.0
Species: Homo sapiens
Database: Enrichr library LINCS L1000 Chem Pert
Set type: genes differentially expressed after treatment with a drug or compound
Resource: https://clue.io/

Up-regulated or higher (11):
- ABL1 (ABL proto-oncogene 1, non-receptor tyrosine kinase)
- ADH5 (alcohol dehydrogenase 5 (class III), chi polypeptide)
- APOE (apolipoprotein E)
- ARHGAP28 (Rho GTPase activating protein 28)
- CHRDL1 (chordin like 1)
- CLPX (caseinolytic mitochondrial matrix peptidase chaperone subunit X)
- HTR5A (5-hydroxytryptamine receptor 5A)
- MSH6 (mutS homolog 6)
- NOTCH1 (notch receptor 1)
- SLC38A7 (solute carrier family 38 member 7)
- SRC (SRC proto-oncogene, non-receptor tyrosine kinase)

Down-regulated or lower (2):
- AKT1 (AKT serine/threonine kinase 1)
- TARBP1 (tRNA guanosine 2 -O-methyltransferase TARBP1)
